Down-regulated Genes In R6/2 LNA-SCB Vs WT LNA-SCB Mice GSE85126
Mus musculus, Enrichr library HDSigDB Mouse 2021

Study: GSE85126
Set type: gene signatures collected for Huntington's disease research
Resource: https://www.hdinhd.org/

Genes (371):
Abcc12, Abcc8, Abi3bp, Ablim2, Ackr2, Actn2, Acvr1c, Acvrl1, Adamts3, Adcy5, Adcy9, Add2, Adora2a, Adra2c, Aff3, Agfg2, Agt, Ajm1, Akap5, Akt3, Aldh1a7, Ankk1, Ankrd35, Anks1b, Ano3,
Ap1s1, Arhgap20, Arhgap33, Arhgef39, Arhgef9, Arid3b, Arpp21, Asb11, Atf6, Atg9a, Atp2b1, Atp2b2, Atp6v1c2, B3gnt2, Baalc, Baiap2, Baz1a, Bcr, Brms1, C2cd2l, Cacna1h, Cacnb2, Cacng4, Calb1, Camk1g,
Camk2a, Camk2b, Camk2n1, Camk4, Camkk1, Camkk2, Camkv, Cap2, Ccl25, Ccm2, Cd4, Celf5, Chat, Chgb, Chn1, Chrdl2, Chrna7, Cish, Cnksr2, Cnr1, Coa5, Cobl, Coch, Cpne5, Cpne9,
Crabp2, Cracdl, Crh, Crocc, Csdc2, Cttnbp2, Ctxn1, Cyld, Cyria, Dagla, Dclk1, Dclk3, Ddit4l, Ddn, Dgat2l6, Dgkb, Diras2, Dlg2, Dlgap2, Dlgap3, Dmkn, Dpy19l3, Drc1, Drd1, Drd2,
Drd4, Dusp14, Ecel1, Efcc1, Elapor1, Elmod1, Epha10, Epor, Fam163b, Fam240a, Fam78a, Fancb, Fbxl16, Fgf3, Flrt3, Fndc9, Fras1, Fst, Gabrd, Gdpd5, Gipc2, Gnal, Gnb5, Gng7, Gpr12,
Gpr26, Gpr52, Gpr6, Gpr83, Gpr88, Gprin3, Gpx6, Grin2a, Grin2c, Grm1, Grm3, Grm4, Grm5, Grpr, Gsg1l, Hbegf, Hlf, Homer1, Hpca, Hras, Hrh3, Hrk, Hsd11b1, Htr4, Icam5,
Ier5l, Igfbp6, Il17rc, Il33, Inf2, Inhba, Inpp4a, Inpp5j, Ippk, Itga11, Itga9, Itpka, Itpr1, Ivns1abp, Jcad, Jsrp1, Kalrn, Kazn, Kcnab1, Kcnb1, Kcnh3, Kcnh4, Kcnip2, Kcnq2, Kcnq5,
Kcns2, Kcnt1, Kctd1, Kctd16, Kctd17, Kdm4b, Klf16, Krt10, Krt9, Krtap20-24, Lingo3, Lmo2, Lrrc10b, Lrrk2, Lrrtm1, Lynx1, Madd, Marchf11, Mas1, Mei1, Mgat5b, Mllt10, Musk, Mxd1, Myh7,
Myh7b, Myo5b, Myt1l, Necab2, Neto1, Neto2, Neu2, Ngef, Noxred1, Npas2, Nrn1l, Obscn, Odf4, Oprd1, Oprk1, P3h1, Pak6, Pard3, Pcp4, Pcp4l1, Pcsk2, Pcsk9, Pde10a, Pde1b, Pde7b,
Pdp1, Pdzd2, Penk, Pfkp, Pgam2, Phactr1, Phex, Phyhip, Pitpnm2, Pitpnm3, Plcb1, Plekhg4, Plk5, Plxdc1, Pmepa1, Ppp1r16b, Ppp1r1a, Ppp1r1b, Ppp1r7, Ppp1r9a, Ppp3ca, Ppp4r4, Pradc1, Prima1, Prkcb,
Prkcz, Prmt8, Psd, Ptch2, Ptpn5, Ptpn7, Pwwp2b, Pwwp3a, Pxdn, Rab40b, Rap1gap, Rarb, Rarres1, Rasd2, Rasgef1a, Rasgef1b, Rasgrp1, Rasl10a, Rbfox1, Rbp4, Rcn1, Rem2, Retn, Rgs11, Rgs14,
Rgs4, Rgs7bp, Rgs8, Rgs9, Rhobtb2, Rin1, Rnf207, Rpl15, Rps6ka4, Rragd, Rspo1, Rxrg, Ryr1, Ryr3, Sbsn, Scn11a, Scn4b, Scube3, Sec14l1, Sec14l3, Septin5, Serpind1, Sez6, Sftpc, Sh2d5,
Sh3rf2, Shank3, Shisa7, Sipa1l1, Slc18a3, Slc24a4, Slc38a8, Slc4a11, Slc4a4, Slc5a7, Slc8a2, Slc9a5, Slit3, Smarca1, Smarcd3, Smpd3, Sohlh1, Sorcs2, Sowaha, Spata2l, Spock3, Sprr1a, St8sia3, Stard10, Stk32a,
Sumo3, Syndig1l, Syne1, Synpr, Syt2, Tacr1, Tamalin, Tbc1d30, Tbc1d8, Tbx22, Tcf7, Tdrp, Tesc, Thbs4, Thsd7a, Tiam2, Tle2, Tmem116, Tmem121b, Tmem44, Tmod1, Tmprss6, Tmprss9, Tnfrsf25, Tnfrsf4,
Traip, Trank1, Trh, Trib3, Trpc3, Trpc6, Tspan2, Ttll11, Ttyh1, Upb1, Utrn, Vrk1, Wfs1, Wnk4, Wnt8b, Xkr8, Zfpm1, Zfyve28, Zmat4, Zp1, Zswim6
